# Dysregulation Host Papillomavirus Mmupv1 GSE136647 2

Organism: Mus musculus
Source: Enrichr library RNAseq Automatic GEO Signatures Mouse
Set type: genes differentially expressed between conditions of a GEO RNA-seq study

Up-regulated or higher (250):
Mcm2, H2ax, Itga7, Atp2c2, Fzd6, GM11168, Skint8, Eef1b2, Rps6, Nsun2, Mcm7, Notch1, Rplp1, Or13a27, Hspd1, Atp5po, Rpl34, Cct5, Sp140l2, Chaf1a, Rpl35, Gm7488, Igtp, Pla2g4b, Galnt3,
Exo1, Ran, Mpp7, Gm10240, Rpl37a, Nolc1, Trgv2, Cpox, H2ac13, Ass1, Mcm3, Gm42906, GM10715, Fem1a, Kcnk1, Rps10, Tgtp2, H3c15, Arfgef3, Mif, Slc24a4, Slc5a8, Nop56, H4c6, Slc25a48,
Tmprss7, Noc4l, Pold1, Psmb9, Macc1, GM10719, Apol9a, Ripk4, Zbtb16, Cxcl9, Smyd2, Carnmt1, Cxcl10, Acot7, Gm7336, Syt8, Gm13841, Nrxn1, Hs3st3b1, GM10718, Shmt1, H1f3, Ccl27al, Gfer, Shmt2,
Gbp9, Uba52rt, Gm7536, Plk2, Phb2, Gipc1, Med24, H2-K1, Ctsh, Cftr, Snhg16, H2-T22, Rpl28-ps1, Uck2, Klf13, Celsr1, Nwd2, Galnt6, Sinhcaf, Slc7a5, GM10721, Stat1, Wdr43, Ranbp1, Rplp2,
Urb2, Gtf2ird1, Usp43, Gm13370, Ptk7, Rad18, H4c4, Rps21, Rps6-ps4, Rps23, GM9864, Rps2-ps10, H2-Q4, Gm8186, Pmaip1, Babam2, Cyp7a1, Twnk, GM10722, Robo1, Lsm4, Fam167a, Itgae, Cachd1, GM10720,
GM10717, Gm6030, Gm18501, Gimap3, Mars1, Gm8210, Grpel2, Rpl6, Gemin6, Add2, Grwd1, Gm11196, H3c7, Oplah, Trbc2, H2-D1, Ppan, Mybbp1a, Cdh3, Casp14, Rpl27, Tomm20, H4c1, Cers6, Hmga1,
Apex2, Ccl27a, Irgm2, Zwilch, H1f2, Rps19, Rps15, Gm17126, Atad3a, Bdh1, Mgat5b, Gbp6, Ddx21, Tgtp1, Ephb2, GM10801, Rpl13a, Rpl8, Vars1, Nlrp1c-ps, Taf5l, Rpl10a, Ipo5, Serpinb11, H2-Q10,
Clec2l, Per1, H2-Q5, Cox8a, Eaf1, GM10800, Psrc1, Slc7a11, Plekha7, Rps18, B4galnt1, Rps12, H2-Q6, Tkt, Porcn, Trim62, Gbp2b, Tbrg4, Atp6-ps, Ppil1, Klk6, Cdkn2a, H2bc24, Lzts1, Eif4ebp3,
Pramel13, H1f5, Stfa2, Iigp1, Maco1, Rack1, Rpl27-ps3, Shisa7, Smpdl3b, H1f4, Gnl3, Nifk, Cad, Panx1, Psmb8, Cecr2, Ptbp2, Gm9843, Gm7162, Eif3h, Ampd3, Lgals9, Tmem63b, Slc4a7, Dnah6,
Ak2, Tap1, Vnn3, H2-Q7, Cmah, Nlrc5, Cwh43, Plbd1, Nxf7, Acsf2, Pam16l, H3c13, Npm1, Tcerg1, Eef1g, Rpl7a, Rps9, Epgn, Ahcyl, Tdg, Rcc2, Rpl7, Gss, Cct2, Clca3a1

Down-regulated or lower (250):
Aadacl2fm2, Abca8b, Abca9, Abcc5, Abi3bp, AC109138.1, Ace, Ackr4, Acoxl, Adamts2, Adgre1, Adgrl4, Aebp1, Akr1c18, Angptl2, Ankrd23, Anxa5, Aqp1, Arhgef6, Aspn, Bgn, Bicc1, Bmal1, C1qb, C1qc,
Cacna2d1, Camk1, Carns1, Ccdc80, Ccpg1, Cd163, Cd209a, Cd209b, Cd28, Cd34, Cd93, Cdon, Cfb, Chad, Cilp, Clec3b, Clmp, Cma1, Cnmd, Coch, Col6a1, Col6a2, Col8a1, Col8a2, Colec12,
Colgalt2, Cpa3, Cped1, Cpq, Cpxm2, Crispld1, Crispld2, Csf1r, Cthrc1, Ctsk, Cxcr4, Cyp2f2, Dab2, Dcn, Dkk3, Dpt, Dpysl2, Dpysl3, Ebf1, Ecm2, Efemp1, Ehbp1l1, Ehd2, Eln, Emp3,
Epha3, F13a1, Fam114a1, Fam171b, Fat4, Fbln2, Fbln5, Fbn1, Fcgr3, Fgf14, Fgf2, Fibin, Fkbp10, Fkbp7, Fkbp9, Fn1, Fndc3b, Frzb, Fxyd5, Fxyd6, G0s2, Gal3st4, Gm8116, Gm973, Grb10,
Gsn, Gucy1a1, Gulp1, Gypc, Has2, Hip1, Hmcn2, Igf1, Igfbp4, Igfbp5, Igfbp6, Igsf10, Il6st, Ildr2, Itgbl1, Kank2, Kctd12, Kctd12b, Kera, Klhl33, Lama2, Layn, Ldlrad4, Lgals1, Lgmn,
Limch1, Lix1l, Lmcd1, Lox, Loxl1, Lpar1, Lrrc17, Lrrk2, Lrrn4cl, Lum, Lynx1, Lyz2, Maged2, Mamdc2, Man1a, Map1a, Mef2c, Mfap4, Mmp3, Mn1, Mrc1, Mrgprb1, Mxra7, Mxra8, Nav1,
Nceh1, Nexn, Npas2, Npr3, Nrcam, Nynrin, Olfml1, Olfml2b, Olfml3, Omd, Padi2, Papss2, Pcdh18, Pcdhga10, Pcolce, Pcp4l1, Pdgfra, Pea15a, Penk, Pf4, Pgm5, Phactr2, Phf21a, Pi16, Pkhd1l1,
Plcl2, Plpp1, Pltp, Ccn3, Poglut3, Postn, Prelp, Prex2, Prob1, Prrx1, Ptprm, Pmp22, Ramp2, Rarres2, Rcn3, Reck, Rftn2, Rgl1, Rhoc, Rorb, Sacs, Samd9l, Sdc2, Sec23a, Selenop,
Serpinb6d, Serpinf1, Serping1, Sgcd, Sgce, Spp1, Slc39a13, Slc5a3, Slc8a1, Sncg, Sod3, Sparcl1, Spink6, Srpx, Srpx2, Ssc5d, Sspn, Stmn2, Sulf1, Suox, Tal1, Tbx15, Tcaf1, Tgfb2, Thbs1,
Thbs2, Thbs3, Thbs4, Thy1, Timp2, Tll1, Tlr7, Tmem119, Tnc, Tnmd, Tnnt1, Tor3a, Twsg1, Ucma, Vim, Vsir, Wfdc17, Wnk1, Zbtb20, Zcchc24, Zeb1, Zeb2, Zfhx4, Zfp462, Zfp521

Study: GSE136647
